Genes Changed In Cerebellum Of Dox Treated FRDAkd Vs WT Mice At 16 Wk GSE98790
Homo sapiens, Enrichr library HDSigDB Human 2021

Study: GSE98790
Set type: gene signatures collected for Huntington's disease research
Resource: https://www.hdinhd.org/

Genes (48):
- LYPD6 (LY6/PLAUR domain containing 6)
- TNC (tenascin C)
- CYP7B1 (cytochrome P450 family 7 subfamily B member 1)
- ULK2 (unc-51 like autophagy activating kinase 2)
- CCL2 (C-C motif chemokine ligand 2)
- SLC38A5 (solute carrier family 38 member 5)
- LAPTM5 (lysosomal protein transmembrane 5)
- SNX4 (sorting nexin 4)
- FAM76A (family with sequence similarity 76 member A)
- OLFML1 (olfactomedin like 1)
- CCDC117 (coiled-coil domain containing 117)
- DCAF7 (DDB1 and CUL4 associated factor 7)
- CABP2 (calcium binding protein 2)
- CASP1 (caspase 1)
- COA5 (cytochrome c oxidase assembly factor 5)
- CCL8 (C-C motif chemokine ligand 8)
- ADGRL3 (adhesion G protein-coupled receptor L3)
- UNC13D (unc-13 homolog D)
- CPSF4L (cleavage and polyadenylation specific factor 4 like)
- BBLN (bublin coiled coil protein)
- FAM234A (family with sequence similarity 234 member A)
- FXYD6 (FXYD domain containing ion transport regulator 6)
- MAPK12 (mitogen-activated protein kinase 12)
- BPNT2 (3'(2'), 5'-bisphosphate nucleotidase 2)
- RAB31 (RAB31, member RAS oncogene family)
- RARB (retinoic acid receptor beta)
- XBP1 (X-box binding protein 1)
- GGACT (gamma-glutamylamine cyclotransferase)
- CYB5R3 (cytochrome b5 reductase 3)
- DPP3 (dipeptidyl peptidase 3)
- RPRML (reprimo like)
- ABHD5 (abhydrolase domain containing 5, lysophosphatidic acid acyltransferase)
- MKKS (MKKS centrosomal shuttling protein)
- RBM3 (RNA binding motif protein 3)
- SLC25A15 (solute carrier family 25 member 15)
- FXN (frataxin)
- MREG (melanoregulin)
- LRP11 (LDL receptor related protein 11)
- TPP2 (tripeptidyl peptidase 2)
- PFKL (phosphofructokinase, liver type)
- ALOXE3 (arachidonate epidermal lipoxygenase 3)
- IGFBP5 (insulin like growth factor binding protein 5)
- FXYD6P3 (FXYD domain containing ion transport regulator 6 pseudogene 3)
- AIF1 (allograft inflammatory factor 1)
- TIMMDC1 (translocase of inner mitochondrial membrane domain containing 1)
- ALDH1L1 (aldehyde dehydrogenase 1 family member L1)
- FMOD (fibromodulin)
- COL23A1 (collagen type XXIII alpha 1 chain)
